Organism: Homo sapiens
Source: Harmonizome dataset Tahoe Therapeutics Tahoe 100M Perturbation Atlas
Set type: drug perturbation
Association: gene-drug perturbation associations by differential expression of gene following drug perturbation
Measurement: gene expression by RNA-seq

Increased expression (100):
- ITGA2 (integrin subunit alpha 2)
- HSP90AA1 (heat shock protein 90 alpha family class A member 1)
- RPS3 (ribosomal protein S3)
- FTL (ferritin light chain)
- EXT1 (exostosin glycosyltransferase 1)
- APLP2 (amyloid beta precursor like protein 2)
- HSP90AB1 (heat shock protein 90 alpha family class B member 1)
- GOLGB1 (golgin B1)
- SAMD4A (sterile alpha motif domain containing 4A)
- POTEF (POTE ankyrin domain family member F)
- NPM1 (nucleophosmin 1)
- ZSWIM6 (zinc finger SWIM-type containing 6)
- MYH9 (myosin heavy chain 9)
- IFI27 (interferon alpha inducible protein 27)
- TAPBP (TAP binding protein)
- HSPA8 (heat shock protein family A (Hsp70) member 8)
- PABPC1 (poly(A) binding protein cytoplasmic 1)
- ALCAM (activated leukocyte cell adhesion molecule)
- BRD2 (bromodomain containing 2)
- PRRC2C (proline rich coiled-coil 2C)
- TMF1 (TATA element modulatory factor 1)
- MSN (moesin)
- DSPP (dentin sialophosphoprotein)
- MT2A (metallothionein 2A)
- RPS12 (ribosomal protein S12)
- EIF4G2 (eukaryotic translation initiation factor 4 gamma 2)
- IFI6 (interferon alpha inducible protein 6)
- HIVEP2 (HIVEP zinc finger 2)
- EFNA5 (ephrin A5)
- PPP1R15A (protein phosphatase 1 regulatory subunit 15A)
- STAT1 (signal transducer and activator of transcription 1)
- CTSB (cathepsin B)
- CALM1 (calmodulin 1)
- FHIT (fragile histidine triad diadenosine triphosphatase)
- MYL6 (myosin light chain 6)
- TPM3 (tropomyosin 3)
- OAS3 (2'-5'-oligoadenylate synthetase 3)
- GBE1 (1,4-alpha-glucan branching enzyme 1)
- RPL37A (ribosomal protein L37a)
- PGBD5 (piggyBac transposable element derived 5)
- RUNX1 (RUNX family transcription factor 1)
- LDHA (lactate dehydrogenase A)
- EEF1G (eukaryotic translation elongation factor 1 gamma)
- RPS6 (ribosomal protein S6)
- HNRNPH1 (heterogeneous nuclear ribonucleoprotein H1)
- MYOF (myoferlin)
- HNRNPA2B1 (heterogeneous nuclear ribonucleoprotein A2/B1)
- ZFP36L1 (ZFP36 like 1 zinc finger CCCH-type)
- RPL14 (ribosomal protein L14)
- ARRDC3 (arrestin domain containing 3)
- INTS6 (integrator complex subunit 6)
- MACC1 (MET transcriptional regulator MACC1)
- SON (SON DNA and RNA binding protein)
- ANKRD12 (ankyrin repeat domain 12)
- ATXN1 (ataxin 1)
- PLOD2 (procollagen-lysine,2-oxoglutarate 5-dioxygenase 2)
- NDRG1 (N-myc downstream regulated 1)
- TJP1 (tight junction protein 1)
- VEGFA (vascular endothelial growth factor A)
- SEPTIN9 (septin 9)
- AKAP13 (A-kinase anchoring protein 13)
- RACK1 (receptor for activated C kinase 1)
- VGLL3 (vestigial like family member 3)
- KTN1 (kinectin 1)
- HNRNPC (heterogeneous nuclear ribonucleoprotein C)
- RNF213 (ring finger protein 213)
- FNIP1 (folliculin interacting protein 1)
- TTC3 (tetratricopeptide repeat domain 3)
- FBXO32 (F-box protein 32)
- NEDD4L (NEDD4 like E3 ubiquitin protein ligase)
- ENO2 (enolase 2)
- TMED9 (transmembrane p24 trafficking protein 9)
- BHLHE40 (basic helix-loop-helix family member e40)
- SCFD1 (sec1 family domain containing 1)
- DYNC1H1 (dynein cytoplasmic 1 heavy chain 1)
- MKI67 (marker of proliferation Ki-67)
- INPP4B (inositol polyphosphate-4-phosphatase type II B)
- HDAC9 (histone deacetylase 9)
- RAD51B (RAD51 paralog B)
- NAV2 (neuron navigator 2)
- RPS17 (ribosomal protein S17)
- DDX60L (DExD/H-box 60 like)
- LOC102724023 (glutamine amidotransferase class 1 domain containing 3B)
- NR3C1 (nuclear receptor subfamily 3 group C member 1)
- VMP1 (vacuole membrane protein 1)
- NTN4 (netrin 4)
- HERC5 (HECT and RLD domain containing E3 ubiquitin protein ligase 5)
- GOLGA4 (golgin A4)
- AKAP9 (A-kinase anchoring protein 9)
- RPL36 (ribosomal protein L36)
- BAZ1A (bromodomain adjacent to zinc finger domain 1A)
- ANO6 (anoctamin 6)
- IFITM3 (interferon induced transmembrane protein 3)
- RPS2 (ribosomal protein S2)
- EIF2AK2 (eukaryotic translation initiation factor 2 alpha kinase 2)
- SH3RF1 (SH3 domain containing ring finger 1)
- TXNIP (thioredoxin interacting protein)
- IFIT3 (interferon induced protein with tetratricopeptide repeats 3)
- MAP1B (microtubule associated protein 1B)
- ABL2 (ABL proto-oncogene 2, non-receptor tyrosine kinase)

Decreased expression (100):
- FN1 (fibronectin 1)
- HSPA5 (heat shock protein family A (Hsp70) member 5)
- ERO1A (endoplasmic reticulum oxidoreductase 1 alpha)
- NAMPT (nicotinamide phosphoribosyltransferase)
- TPT1 (tumor protein, translationally-controlled 1)
- S100A6 (S100 calcium binding protein A6)
- YWHAZ (tyrosine 3-monooxygenase/tryptophan 5-monooxygenase activation protein zeta)
- NPEPPS (aminopeptidase puromycin sensitive)
- HMGA1 (high mobility group AT-hook 1)
- MARCHF6 (membrane associated ring-CH-type finger 6)
- RBPJ (recombination signal binding protein for immunoglobulin kappa J region)
- TSC22D2 (TSC22 domain family member 2)
- RAD21 (RAD21 cohesin complex component)
- HIF1A (hypoxia inducible factor 1 subunit alpha)
- GRB10 (growth factor receptor bound protein 10)
- GAPDH (glyceraldehyde-3-phosphate dehydrogenase)
- MBOAT2 (membrane bound glycerophospholipid O-acyltransferase 2)
- TMEM123 (transmembrane protein 123)
- TFG (trafficking from ER to golgi regulator)
- RPS24 (ribosomal protein S24)
- ASPH (aspartate beta-hydroxylase)
- RPLP1 (ribosomal protein lateral stalk subunit P1)
- USP3 (ubiquitin specific peptidase 3)
- STRN3 (striatin 3)
- ZFAND3 (zinc finger AN1-type containing 3)
- ARF1 (ARF GTPase 1)
- GNAS (GNAS complex locus)
- TMSB10 (thymosin beta 10)
- CD2AP (CD2 associated protein)
- CCND1 (cyclin D1)
- S100A10 (S100 calcium binding protein A10)
- KDM3A (lysine demethylase 3A)
- TM4SF1 (transmembrane 4 L six family member 1)
- KMT2E (lysine methyltransferase 2E (inactive))
- HNRNPD (heterogeneous nuclear ribonucleoprotein D)
- ACTG1 (actin gamma 1)
- PGK1 (phosphoglycerate kinase 1)
- SMURF2 (SMAD specific E3 ubiquitin protein ligase 2)
- HSP90B1 (heat shock protein 90 beta family member 1)
- TBL1XR1 (TBL1X/Y related 1)
- PRRC1 (proline rich coiled-coil 1)
- RLF (RLF zinc finger)
- DHX15 (DEAH-box helicase 15)
- ANXA2 (annexin A2)
- TPM4 (tropomyosin 4)
- UBA6 (ubiquitin like modifier activating enzyme 6)
- FXR1 (FMR1 autosomal homolog 1)
- FUT8 (fucosyltransferase 8)
- CDK17 (cyclin dependent kinase 17)
- ELL2 (elongation factor for RNA polymerase II 2)
- GARS1 (glycyl-tRNA synthetase 1)
- ZNF207 (zinc finger protein 207)
- PJA2 (praja ring finger ubiquitin ligase 2)
- ADAM9 (ADAM metallopeptidase domain 9)
- TKT (transketolase)
- ARID4B (AT-rich interaction domain 4B)
- ZNF292 (zinc finger protein 292)
- F3 (coagulation factor III, tissue factor)
- CDC73 (cell division cycle 73)
- SLC38A1 (solute carrier family 38 member 1)
- DYRK1A (dual specificity tyrosine phosphorylation regulated kinase 1A)
- GFPT1 (glutamine--fructose-6-phosphate transaminase 1)
- LMAN1 (lectin, mannose binding 1)
- TOP1 (DNA topoisomerase I)
- WAC (WW domain containing adaptor with coiled-coil)
- PLAU (plasminogen activator, urokinase)
- MAP4K5 (mitogen-activated protein kinase kinase kinase kinase 5)
- SLC5A3 (solute carrier family 5 member 3)
- CTSD (cathepsin D)
- RHEB (Ras homolog, mTORC1 binding)
- GNB1 (G protein subunit beta 1)
- PTPN12 (protein tyrosine phosphatase non-receptor type 12)
- KRT18 (keratin 18)
- SLC25A36 (solute carrier family 25 member 36)
- SLMAP (sarcolemma associated protein)
- SPAG9 (sperm associated antigen 9)
- FNDC3B (fibronectin type III domain containing 3B)
- DHX9 (DExH-box helicase 9)
- RNF145 (ring finger protein 145)
- MAL2 (mal, T cell differentiation protein 2)
- FAM162A (family with sequence similarity 162 member A)
- UBE2D3 (ubiquitin conjugating enzyme E2 D3)
- NDFIP1 (Nedd4 family interacting protein 1)
- ITGB1 (integrin subunit beta 1)
- RPLP0 (ribosomal protein lateral stalk subunit P0)
- ITCH (itchy E3 ubiquitin protein ligase)
- MSMO1 (methylsterol monooxygenase 1)
- KDM5B (lysine demethylase 5B)
- CNOT2 (CCR4-NOT transcription complex subunit 2)
- QKI (QKI, KH domain containing RNA binding)
- GNA13 (G protein subunit alpha 13)
- G2E3 (G2/M-phase specific E3 ubiquitin protein ligase)
- MATR3 (matrin 3)
- MORF4L1 (mortality factor 4 like 1)
- MIS18BP1 (MIS18 binding protein 1)
- FAM3C (FAM3 metabolism regulating signaling molecule C)
- OSBPL3 (oxysterol binding protein like 3)
- CANX (calnexin)
- GORASP2 (golgi reassembly stacking protein 2)
- ATP13A3 (ATPase 13A3)

Gene set: AZD-7648_NCI-H2347
AZD-7648 perturbation in NCI-H2347 cell line (Tahoe Therapeutics)
